Organism: Homo sapiens
Source: Harmonizome dataset RummaGEO Gene Perturbation Signatures
Set type: gene perturbation
Association: gene-gene perturbation associations by differential expression of genes across RNA-seq samples from NCBI GEO
Measurement: gene expression by RNA-seq

Increased expression (468):
ACSL4, ADGRE5, AK8, AKAP17A, AKT1, ALDH3A2, AMH, ANP32B, ANXA2, APTX, ARFGAP1, ARFIP2, ARHGEF1, ARPC1A, ARPC5, ASXL1, ATP5ME, ATP5MG, ATP5MK, ATP5PF, ATP6V1D, ATP6V1E1, AZIN2, BAG2, BAZ1A,
BCS1L, BET1L, BHLHE40, BMP8B, BOLA2B, BOLA3, BTG3, C11orf16, C1D, C8orf58, CAPZA2, CC2D1B, CCDC57, CCDC93, CCNL1, CCNL2, CD44, CDC45, CDK1, CDRT15, CDX1, CEL, CENATAC, CENPX, CFAP36,
CFAP410, CFB, CFL2, CHMP5, CHST11, CHSY1, CHURC1, CIAO2A, CIB1, CIRBP, CKS1B, CKS2, CLASRP, CLK3, CMC2, COA4, COA6, COL27A1, COMMD3-BMI1, COMMD6, COPS9, COX14, COX7A2, COX7A2L, COX7B,
CPEB2, CPNE8, CRPPA, CRTC3, CTSK, CXCL14, DCTN6, DDAH1, DDX55, DENND5A, DLEC1, DMTN, DNAJC15, DNAJC19, DPCD, DPM1, DUSP10, DVL1, ECHDC1, EED, EEF1E1, EFEMP2, EIF2B5, EIF3M, ENTR1,
ENY2, EPOP, ERCC3, ERICH2, ERLEC1, ERVK3-1, ESD, ESYT3, EXOC6, EXOSC9, F2RL1, F3, FABP5, FAM193B, FAM204A, FAM76B, FAM86B1, FBXL14, FBXW7, FGF23, FKBP14, FKBP15, FNDC3A, FOSL1, FOSL2,
FOXB1, FRG1, FST, FUNDC2, GAD1, GADD45A, GALE, GAS2L1, GBX2, GCFC2, GEMIN2, GEMIN6, GNL3, GON7, GP1BA, GPC6, GSTO1, GTF2B, H2AC14, H2AC4, HERC3, HGS, HM13, HMGN3, HPGD,
HRAS, HSCB, HSD17B7, HSPE1, IAH1, IGFBP6, IKBIP, IMPA1, ITGAE, ITPR3, ITPRID2, JKAMP, KIF20B, KIF3B, KLF10, KLF5, KRT10, L3HYPDH, LAMB3, LAMTOR3, LAMTOR5, LBHD1, LDAH, LGALS12, LHB,
LIX1L, LMO7, LRFN5, LRP5, LRRC75A, LSM6, LYPLA1, MAD2L1, MAFG, MAP1LC3B, MAP3K7, MAP7D1, MBNL3, MCC, MCOLN1, MDH1B, MED31, MFAP3L, MGST3, MIX23, MNAT1, MOCS2, MOSPD1, MRPL21, MRPL33,
MRPL39, MRPL50, MRPL58, MRPS18C, MRPS33, MRRF, MSMO1, MT2A, MTERF1, MYL12A, MYL12B, MYL5, MZT1, NABP1, NAE1, NAXD, NBPF10, NBPF11, NBPF12, NBPF26, NBPF8, NDFIP2, NDOR1, NDUFA11, NDUFB3,
NDUFB5, NDUFB6, NDUFB9, NDUFS4, NECAB1, NEDD8, NEIL3, NEK6, NFIA, NFU1, NKRF, NOC3L, NODAL, NRG1, NSA2, NTN1, NTS, NUP37, NUP58, OLA1, OSTC, P3H1, PCSK1, PDCD10, PFDN4,
PFDN5, PHLDA1, PIGG, PIGH, PKIG, PKP2, PLAAT5, PLK3, PLSCR1, POLR1D, POLR2K, POTEH, PPP1R16A, PPP1R3B, PRDX3, PRDX4, PRKRIP1, PRMT3, PRP4K, PSMA3, PSMA6, PSMD9, PSMG4, PTPRM, PUS10,
PVR, PYGL, QRFPR, RAB20, RAB26, RAMAC, RBIS, RBM34, RBP1, RELA, RELT, RFK, RGMB, RHOT2, RIDA, RIOK3, RLIG1, RND3, RNF14, RNF43, RNFT1, RNPEP, ROMO1, RPA3, RPL14,
RPL17-C18orf32, RPL21, RPL22L1, RPL23, RPL26, RPL26L1, RPL27, RPL27A, RPL31, RPL34, RPL35, RPL36AL, RPL37, RPL37A, RPL38, RPL39, RPL9, RPLP2, RPS10, RPS11, RPS12, RPS13, RPS14, RPS15A, RPS17,
RPS18, RPS19, RPS20, RPS21, RPS23, RPS25, RPS26, RPS27A, RPS27L, RPS3A, RPS6, RPS7, RPS8, RSL24D1, RTF2, RTKN, RWDD1, RWDD4, S100A10, S100A11, SATB2, SCARB1, SCRN1, SDCBP, SEC61G,
SELENOF, SERPINB6, SFT2D1, SGPP1, SIAH2, SIL1, SKIC8, SKOR1, SKP1, SLC1A1, SLC25A14, SLC2A1, SLC34A3, SLC47A1, SLC9A8, SLCO4C1, SLFN12, SLFN13, SLIT2, SMAP2, SMCHD1, SMYD2, SNRPD2, SNRPG, SNX19,
SNX5, SP5, SPAG1, SPANXN3, SPART, SRR, STOX2, SUCLG1, SUPT7L, SUSD6, TAF12, TAF7, TBCA, TBP, TCF7, TDRD7, TEK, TEX30, THEM4, TIMM21, TIMM8B, TIMP1, TIPRL, TLL2, TMA7,
TMEM126B, TMEM14B, TMEM222, TMEM259, TMSB10, TMX3, TOMM5, TOR4A, TP53RK, TPCN2, TPT1, TRIAP1, TRIB2, TRIT1, TRMU, TRPM2, TSLIG1, TSLIG2, TSNAX, TTC14, TUBB2A, TUBB2B, TXN2, TXNDC17, TXNDC9,
TYMS, UBA5, UBE2D2, UBE2G2, UBE3B, UBE4A, UBL5, UCHL5, UQCC5, UQCR11, UQCRQ, USP15, VBP1, VDAC1, VDAC2, VDAC3, VMA12, VPS29, VTI1A, WLS, WNT5B, XPNPEP1, XTBD1, YEATS4, YJEFN3,
ZFAND1, ZNF195, ZNF23, ZNF276, ZNF28, ZNF280C, ZNF320, ZNF578, ZNF596, ZNF600, ZNF611, ZNF672, ZNF701, ZNF761, ZNF800, ZNF808, ZNG1C, ZSWIM7

Decreased expression (739):
CGNL1, NUCB1, PTGIS, ACTL6B, LNX1, UTRN, RAI2, HELZ2, PJA1, PSG7, GPLD1, ANKRD30BL, S100A7A, KRT83, CROCC, DSTYK, FOXO1, CYP2S1, PHLPP1, ZSCAN10, PIK3C2B, PLEKHA6, MED16, LYPD2, SCUBE1,
ASTN1, CRYM, DIXDC1, VIPR2, SLC24A3, HPCAL4, CABP1, TRDN, PRKDC, KDM4A, KIF1B, EHMT2, IDO1, STOM, MEAK7, POLDIP3, FXYD6-FXYD2, CLCA1, GRIPAP1, GDAP1L1, CBX2, HUS1B, PGA3, EEPD1, TAPBP,
UBE2L6, SYNE2, BRINP2, PTOV1, LMCD1, CCER1, TESC, NIPAL3, HES3, CRYBG2, BAZ2A, DENND11, SH3GL2, USP28, TMOD2, LARS1, USP44, GRK3, PDE3A, PDE6H, ENAH, FBXL7, SALL2, ELOA2, CYP2A6,
OPRD1, ZSWIM2, ST8SIA5, C2CD2, CNTNAP3, FOXD4L6, ERBB3, TSPYL2, TRPC4AP, ALDH7A1, GLDC, NLRC5, ZNF679, POMZP3, ARSG, KCNK12, TLDC2, KMT2C, PPM1L, ADGRF3, EMD, ADRA1A, SHD, TACR1, PWWP2A,
KCNG3, PRAMEF15, FBN3, PRR12, ACY1, TMEM132B, FUS, MEGF10, SLC7A8, BPTF, PLPPR3, ANKRD34B, IZUMO3, TPSG1, PNLIP, SP8, GUCY1B1, B3GAT1, CAMK2N2, DOK4, ASGR2, PTPRT, ZFP36L1, TMEM151B, MPPED1,
XRCC1, P2RX3, SORBS2, CPAMD8, MS4A8, KIF5A, WFIKKN1, CXCL16, MYO18A, NEU4, HHIP, SLC29A3, KCNJ12, ADCYAP1R1, STOML3, THBS4, ARMS2, ZNF281, KCNS3, CACNG8, TGIF2, ACBD7, THSD4, USP17L4, SLC13A1,
BTRC, KLF3, UBE2H, HAPLN3, TMEM125, CEACAM16, ADGRL1, HNRNPH3, JAKMIP2, GAB4, PPP1R13B, PGBD5, SYN1, BICDL1, CAND2, MUC16, MYBPC2, ANO1, INO80D, GPC3, PARP1, RIMS2, CHML, CASC3, ATP6V0A4,
MAP7, PAK4, ALOX15, SUV39H1, TARS1, ITGB6, PRKAR2B, PCDH1, RASGRP2, PSIP1, NEB, ZNF219, LHFPL3, TEX11, FOXE3, HEATR5A, TUBB, MDK, ITGA6, CCT6B, TLX1, SLC44A1, ZNF644, CTNND2, MPP7,
SHANK2, HRH2, PCSK2, PODXL2, TMEM72, SNRPN, FKBP8, SNX33, PMEL, SERPINB2, WDR48, PKP1, ALDH5A1, IGSF9B, SEC14L1, CTNNA2, ANK3, PRKD1, CPSF2, SREBF2, EEF2, ATP13A2, TLE5, MMD2, VSTM2L,
SLC45A1, NPPC, NIPAL1, PCLO, GRIK5, SFRP5, TKT, NANOS1, GRIA4, JARID2, NASP, HTRA1, RAB39B, ZNF217, MISP, ZSWIM3, ELMOD1, OTUD1, HID1, CACNG7, REG3G, PDE4A, ATP1B2, GLI1, TSPAN7,
GAS7, PRR30, SLC24A4, MGLL, BST2, NT5DC2, TIMELESS, CDT1, SEPTIN3, UNC13A, NAIF1, EML4, TTYH1, PGAP1, RIMS1, DDX60L, PBX1, AMPH, BCAN, USP25, PAGE3, RGS7BP, TMIGD1, TRIM4, EPB41,
IL17RC, GKN1, SYP, ZNF532, G3BP2, FUBP1, OR4N2, HEYL, ELAPOR1, TRIM58, ZNF512, SEMA6B, NCOA1, RTN2, PDCD4, HDAC5, PIM2, PRSS38, MSH6, MCCC2, EPHB6, EHD3, FYN, TIRAP, GOLGA8F,
ADAM30, BHMT, CDC42EP4, NRXN2, OR3A1, ZSCAN2, GTF2I, ADRA2A, RBPJ, FCGR3B, SLC38A3, PTCH1, SENP2, OPCML, FILIP1, CLIP3, SUSD4, DNMBP, PRODH2, AK5, ABCA1, ZMAT4, POU2F1, S100A8, PYCR1,
MEP1A, EIF2AK2, CREB3L3, TMEM132E, OR10S1, PROC, CBX7, NRXN1, CD24, OR1E2, ADAR, MFGE8, SORCS1, GTPBP1, CKAP5, PRRC2A, GNPTAB, GRID2, BCAS4, ANKRD24, HSFX3, MAP7D3, MAGEB4, EXOC2, PTPRS,
LCN2, DOCK11, WDFY1, CRB2, OR6N1, TFE3, STX1B, SMAD4, NECAB2, PLA2G7, MYCN, BRAF, TAS2R38, ACIN1, SERPING1, KRT71, AARS1, GOLGB1, DNMT3B, CACNG5, CHL1, KCNJ18, FREM2, SLC39A11, NLK,
DCX, ZBTB3, SIRPG, CD207, MAP3K5, SMTNL2, UNC5B, DEPTOR, AFDN, ADIG, PTPRF, CPPED1, OR4M1, ECH1, COL9A1, NHERF1, DGKI, NCCRP1, CECR2, FOXN3, TRIM14, UNC13B, ADH1C, LCN8, AKAP11,
DKK3, POU4F2, ZCCHC3, UBQLNL, FATE1, SLC25A23, HOOK1, PDZD2, KIF17, C1orf115, CHORDC1, SCG5, HELLS, COL11A2, PAMR1, MLYCD, HESX1, CHD6, FCGBP, KDM2B, FBXO21, SVOPL, GLP1R, SHISA2, IGF2BP1,
ARHGEF7, TCL1B, NLRP4, DLGAP3, TJP2, OPHN1, PANX2, TEX13A, EFL1, KIZ, MYH14, SKIL, MYH4, MYO5B, LINGO1, KIF3C, TMEM35A, MAGEE2, CAMK1D, GALK1, LZTS1, GNAO1, IQCJ, OSBPL10, ARHGEF19,
TNNC2, LRRC4B, SELENOP, PRKCB, MAGED4, ZBTB46, CNTN3, CNRIP1, LHX5, PHTF2, NLGN3, PTPN4, EDNRA, SLC16A2, PHKB, ZNF519, ATRX, IL37, TYRO3, LRP11, CD55, TNRC6B, CCDC186, STRBP, SEMA4D,
NLRP13, UBD, CMYA5, CTPS2, ADAMTS12, TXNDC8, TRERF1, DCP2, CNTN1, MAD2L2, ACE, CPNE5, LBX1, SYNGR3, TMEM121B, AASS, MINDY2, RND2, ZMYM3, RASGRF1, MOGAT2, PAN3, NAP1L2, CTNND1, CCDC34,
SYT2, SH2B2, APOB, DTX1, ACVR2B, RSBN1L, BEND4, SEMA5B, TMEM54, RTN4RL2, SCNN1G, CHST8, RYR1, USP11, TRIM6-TRIM34, BAZ2B, ARNT2, C1orf21, CADM2, ADAM22, DRD5, SNURF, PLP1, CRMP1, GOLGA6L24,
NLGN4X, IKZF1, SHOX, NTRK3, CREG2, SLC15A3, QSER1, DPYS, TUBB4A, CDH5, USP49, OR14A16, RARRES2, HSD11B2, ZIM2, JADE1, PYGM, KRABD2, KAT7, EMID1, ZNF831, TCHHL1, FNDC10, TP53I11, CBX5,
ZNF34, ZNF837, SORL1, MTA3, UGT8, SSBP2, KMT5B, NLN, PMF1-BGLAP, CASTOR2, FOXD3, ERBB2, SON, PNKD, TXNDC16, TDRD12, ADGRG2, MFNG, CREB3L4, MRGPRX1, ARHGEF9, SIGLECL1, PPP2R2B, ZNRF2, PIAS3,
NDRG2, MYO1E, RBPMS, NUP210, SPTSSB, STAT5B, ACOT8, TBC1D1, GUCA1ANB-GUCA1A, CELF4, NR1D2, SLITRK3, NKAIN4, IL36R, NALF1, ATCAY, TAF6, KIF5C, PHGDH, TNRC6A, SORBS1, CBL, CTTNBP2, MYH10, RHBDL3,
CAMKV, KRT4, SLC7A3, DBNDD2, CXCL3, UBR5, MFAP2, KAT6B, H2BC3, HSPB1, MYO18B, NMNAT2, GLCCI1, EFR3B, AFM, SEC14L5, SOD3, KRT2, SFRP1, FBXO32, INSR, LPAR3, RNF157, RELB, LRGUK,
ACSS1, CARMIL2, ZNF775, CHP2, ITSN1, PRR19, NOTO, VPS51, OR2AJ1, MED12, AGMAT, CABP7, NEUROG1, DDC, CNIH2, HERC1, MYADML2, BCAT2, ADRA2B, CBX1, TRIL, CALCRL, FAM149A, QPRT, SIAH3,
TRIM71, HRH3, MYO10, ACOD1, NPR1, C20orf96, H2AC19, ADAMTS14, CFAP97D2, SAMHD1, UNC79, ABCC8, C1QL2, PANK1, MCU, BPIFB6, TBCD, GTSF1L, NPTX2, GDPD2, CHGB, AHCYL2, ASMTL, PRR36, SEPSECS,
SYT3, MLPH, ARHGEF10L, PKN1, HBP1, DGKK, HSD17B4, PAIP2B, ZNF462, AFF1, TBC1D16, ZBTB12, THSD7B, NCOR1, NR6A1, TBL1X, PRSS56, ST6GAL2, RSF1, GNG7, ADCY9, ALDH4A1, DCAF11, FAM124B, ADARB2,
TERF1, RAMP2, BUB1B-PAK6, CPA5, SNTG2, ZFP57, FAM171B, ALDH6A1, PIP5K1B, ACSM1, PTPRA, PREPL, TTBK1, BIK, HIP1, HRK, GRB7, CBX4, WDR86, ID4, ADGRA2, RAPGEF5, EXPH5, MATN2, L1CAM,
C19orf85, CLPX, PLPPR5, SIX5, CLIC4, RIPOR3, MAOB, DDX43, PELI2, AP1S2, CACNA1G, ERCC6, WNK3, ST8SIA6

Gene list: GSE217541,GSE217543_3_v_2_tet1_human
hesc bulkrnaseq cell line ucla1 control vs hesc bulkrnaseq cell line ucla1 tet1 catalytic domain knockout (RummaGEO, )
Study: GSE217541, GSE217543
Link: https://rummageo.com/term-search?q=GSE217541,GSE217543
